# CPC006 HCC515 24H-salermide-120.0

Organism: Homo sapiens
Source: Enrichr library LINCS L1000 Chem Pert
Set type: genes differentially expressed after treatment with a drug or compound
Resource: https://clue.io/

Up-regulated or higher (89):
- ABI2 (abl interactor 2)
- ACAN (aggrecan)
- ACTG1 (actin gamma 1)
- ADCY2 (adenylate cyclase 2)
- AIRIM (AFG2 interacting ribosome maturation factor)
- AKR1C2 (aldo-keto reductase family 1 member C2)
- ALDH1L1 (aldehyde dehydrogenase 1 family member L1)
- AMDHD2 (amidohydrolase domain containing 2)
- ANGPT2 (angiopoietin 2)
- ANP32A (acidic nuclear phosphoprotein 32 family member A)
- AP1M2 (adaptor related protein complex 1 subunit mu 2)
- APOE (apolipoprotein E)
- ASCC1 (activating signal cointegrator 1 complex subunit 1)
- ASRGL1 (asparaginase and isoaspartyl peptidase 1)
- ASXL2 (ASXL transcriptional regulator 2)
- ATP6V1C1 (ATPase H+ transporting V1 subunit C1)
- BAHCC1 (BAH domain and coiled-coil containing 1)
- BCR (BCR activator of RhoGEF and GTPase)
- BDH2 (3-hydroxybutyrate dehydrogenase 2)
- C11ORF48
- C2CD5 (C2 calcium dependent domain containing 5)
- CA14 (carbonic anhydrase 14)
- CACNA1D (calcium voltage-gated channel subunit alpha1 D)
- CACNG5 (calcium voltage-gated channel auxiliary subunit gamma 5)
- CAPZA2 (capping actin protein of muscle Z-line subunit alpha 2)
- CAV2 (caveolin 2)
- CAV3 (caveolin 3)
- CBLL1 (Cbl proto-oncogene like 1)
- CCDC86 (coiled-coil domain containing 86)
- CCHCR1 (coiled-coil alpha-helical rod protein 1)
- CCL25 (C-C motif chemokine ligand 25)
- CCNA2 (cyclin A2)
- CCR9 (C-C motif chemokine receptor 9)
- CDH15 (cadherin 15)
- CDH3 (cadherin 3)
- CDHR1 (cadherin related family member 1)
- CDKN3 (cyclin dependent kinase inhibitor 3)
- CEP76 (centrosomal protein 76)
- CHRNA9 (cholinergic receptor nicotinic alpha 9 subunit)
- COL1A1 (collagen type I alpha 1 chain)
- CPD (carboxypeptidase D)
- CRAT (carnitine O-acetyltransferase)
- CRBN (cereblon)
- DCAF10 (DDB1 and CUL4 associated factor 10)
- DHRS7 (dehydrogenase/reductase 7)
- DNAI2 (dynein axonemal intermediate chain 2)
- DNASE1L1 (deoxyribonuclease 1 like 1)
- DNMT3L (DNA methyltransferase 3 like)
- DPM2 (dolichyl-phosphate mannosyltransferase subunit 2, regulatory)
- DST (dystonin)
- EEF1D (eukaryotic translation elongation factor 1 delta)
- EOLA1 (endothelium and lymphocyte associated ASCH domain 1)
- ERLIN1 (ER lipid raft associated 1)
- FERRY3 (FERRY endosomal RAB5 effector complex subunit 3)
- FRS2 (fibroblast growth factor receptor substrate 2)
- FTSJ1 (FtsJ RNA 2'-O-methyltransferase 1)
- GHR (growth hormone receptor)
- GLO1 (glyoxalase I)
- GUCY1B1 (guanylate cyclase 1 soluble subunit beta 1)
- HEBP1 (heme binding protein 1)
- HEY1 (hes related family bHLH transcription factor with YRPW motif 1)
- HIGD1B (HIG1 hypoxia inducible domain family member 1B)
- HIGD2A (HIG1 hypoxia inducible domain family member 2A)
- HLF (HLF transcription factor, PAR bZIP family member)
- HLTF (helicase like transcription factor)
- HMX1 (H6 family homeobox 1)
- HNF4G (hepatocyte nuclear factor 4 gamma)
- HSD17B11 (hydroxysteroid 17-beta dehydrogenase 11)
- HTR5A (5-hydroxytryptamine receptor 5A)
- JPT2 (Jupiter microtubule associated homolog 2)
- JUN (Jun proto-oncogene, AP-1 transcription factor subunit)
- LAP3 (leucine aminopeptidase 3)
- LST1 (leukocyte specific transcript 1)
- MAIP1 (matrix AAA peptidase interacting protein 1)
- MAP4K5 (mitogen-activated protein kinase kinase kinase kinase 5)
- MPIG6B (megakaryocyte and platelet inhibitory receptor G6b)
- PAX4 (paired box 4)
- PMM2 (phosphomannomutase 2)
- PPARG (peroxisome proliferator activated receptor gamma)
- PTK2B (protein tyrosine kinase 2 beta)
- RAP1GAP (RAP1 GTPase activating protein)
- RBMX (RNA binding motif protein X-linked)
- SH3BP5 (SH3 domain binding protein 5)
- SYK (spleen associated tyrosine kinase)
- SZRD1 (SUZ RNA binding domain containing 1)
- TANK (TRAF family member associated NFKB activator)
- TAX1BP1 (Tax1 binding protein 1)
- TRIM13 (tripartite motif containing 13)
- VWA7 (von Willebrand factor A domain containing 7)

Down-regulated or lower (203):
CRYGC, GPATCH3, ATP8B4, PCMT1, JMJD6, BBIP1, ASB1, DDOST, SACK1E, CD55, ARAP3, CD164, CDC42EP3, CENPA, POP4, RRN3, COX6A1, CCNK, COPB2, DYNC1H1, GABRG2, FOLH1, RPL39L, ATP6V1D, ARL1,
PTPRC, API5, PSMD10, PRKACA, FXYD3, ANAPC5, CDC16, CLEC7A, IKBKE, AKTIP, ADGRB3, FLJ11292, CDKN2D, AKT1, KIF14, PTK2, H2AC4, FRAT2, CORO1A, EIF4EBP1, B3GNT3, CAPRIN1, PVALB, ALOX12B, CHRNA4,
ADAM3A, SMC4, CIAO3, TIMM17B, FMO2, CES3, H2AC6, CNIH1, FUBP1, DUSP3, BCL6, AURKA, DEGS1, CLPP, GFI1B, RNF128, BCLAF1, ASNS, ATG4B, CALU, PPIA, PPFIBP2, GNB3, CD47, CDH18,
CNOT4, AAK1, RASA1, OXCT1, RETREG2, CREBBP, FGFR2, CASP10, C22orf31, TRAPPC6A, ESRRA, NRTN, APAF1, ADCY1, GTF2E2, PHC1, ZNF862, APOA1, TEAD3, NFIB, NR2E3, CDKL3, CRB1, H2AC8, LAMA3,
DFFB, GTPBP4, GK, DAXX, STAT5B, ADGRA2, HPCA, APRT, CSGALNACT2, ACADL, AMD1, DBN1, IDH3G, AVEN, ADAMTS7, TGFBR2, MTA1, ART3, DOT1L, PPP1R13B, AMBRA1, ANKRD12, LSR, ATP8B2, FLAD1,
CAPNS1, BACH1, ACTR5, ACTB, ADAM5, AKR1C1, CHL1, LDAH, IL1R1, CHST3, CRK, IQGAP1, FUT2, GABBR1, BMAL1, DDAH1, GAS7, AMH, COL4A6, GDF2, CD68, ACOT7, GUCY1A2, PPWD1, GPM6A,
MPP3, EED, AHCYL2, GMIP, BZW1, DSCC1, UBE3C, CEP85, PAFAH1B1, C7, COPE, IL1B, ETF1, ADAMTS2, IARS2, ARHGAP26, TRAM2, ANKLE2, IGFBP1, PAFAH1B3, COX5B, ANKHD1, HOXC4, PEX11A, CACNG1,
PVR, ALOX5, ARMC8, ASTN1, DCAKD, EID1, CACNA1I, ALAD, DUSP7, ADCK2, CYP2C9, LINC01565, GPX7, LRRC41, ADGRE3, SNHG20, LHCGR, ADAR, CRISP3, BAD, APPBP2, BLOC1S1, EIF5A, AGGF1, NRSN2,
ALOX12, HESX1, EGFR
